Organism: Homo sapiens
Source: Enrichr library LINCS L1000 Chem Pert
Set type: genes differentially expressed after treatment with a drug or compound
Resource: https://clue.io/

Up-regulated or higher (56):
ANKRD10, C2CD2, CCN3, CDH1, CRIP1, CRISPLD2, CX3CR1, CXCL5, DDX17, DEFB1, DLG5, E2F2, EIF5A, FKBP14, G0S2, GATA3, GLS, GPX3, GRK5, GSTP1, HBB, HOXB6, ID2, IGFBP5, KCNK3,
KHDC4, LITAF, MAP1B, MFAP5, MSRA, MSX1, MT1E, MXRA7, NEFH, NQO1, OLFM4, PTGDS, QDPR, RCAN1, SCGB2A1, SELENOP, SFN, SLC2A3, SNAP25, SORD, TACSTD2, TBXA2R, TCIM, TFF3, TGFBR3,
TRD, TSPAN8, UCP2, VAMP1, VCAM1, WFDC2

Down-regulated or lower (30):
LAMA4 CPA3 ZFPM2 IGSF3 BAG3 MAMLD1 TSEN2 CD200 CD36 PAPSS2 C6orf62 PXDN NOSIP SERPINB3 TNIK FABP5 S100A8 OAS1 VCAN FYN KAT6B KCTD12 GNAI1 RHOBTB3 TLR4
THBS1 S100A9 PMP22 TBP MAOA

Set: LJP005 MCF7 3H-HG-5-113-01-3.33
